Silenced gene: STARD4
Species: Homo sapiens
Database: CM4AI KOLF21J CRISPRi Gene Perturbation Atlas, Harmonizome

Up-regulated genes (216):
ABCC9, ABITRAM, ABLIM3, ACKR5, ADH1C, ADH5, AKR1D1, ALDH3A1, ALDOB, ALG10B, ALOXE3, AMER3, AMIGO3, ANGPTL8, APOA2, APOL3, APOL4, ARHGEF38, ASB17, ASPDH, ASPSCR1, ASTL, ATOH1, ATOH7, ATP6V0B,
BAK1, BCO1, BDH2, BIRC3, C11orf91, C22orf31, C2orf78, C8orf48, CCDC184, CCDC187, CCR1, CD226, CD300LG, CD69, CDH22, CENPC, CHRD, CLCN3, CLDN16, CLDN9, CPSF7, CRTAM, CSF1R, CXCR6, CYFIP1,
CYP2A6, CYP3A4, DAW1, DDT, DDX4, DERPC, DMRTA2, EEF1AKMT2, ENPP6, ERICH6B, ERMN, EXOC1L, FAIM2, FATE1, FBXO40, FGF10, FOXC2, FTL, FXYD2, FYRD1, GABARAP, GALNT5, GCG, GMNC, GNAI3,
GNGT2, GOLGA8K, GPR17, GPT, GTSF1, H2AP, H2BC12L, H3C12, H3C14, HAS1, HBE1, HBM, HBZ, HTR6, HTRA4, IFIT2, IL17B, IL4, INSM2, ITGB3, JCHAIN, JRKL, KCNH3, KIAA2012, KLK4,
LAMB4, LCNL1, LCT, LHX3, LMX1B, LOC124903372, LRRC15, LRRC73, LRRD1, LYVE1, MAB21L3, MAGEB17, MARVELD3, MOBP, MRPL42, MS4A13, MS4A4A, MUC22, MYADML2, MYBPC1, MYC, MYL3, NANOS3, NBR1, NDRG1,
NLRP10, NOTCH2NLB, NOX1, NR2F1, NR3C2, NTPCR, NUDC, OAS2, OPA1, OR13G1, OR14A2, OR2J3, OR52K1, OR9G4, ORM1, OTUD6A, PARP3, PCDHGB2, PDE6A, PDE8A, PHB1, PLAGL1, PLAT, PMP2, PNMA8C,
POPDC2, PRB1, PRDM13, PRDM7, PRELP, PRSS54, PURA, PYHIN1, QTGAL, RAB6D, RALGAPA2, RASA4, RBBP8NL, RBM17, RHOXF2, RNPS1, ROM1, RTL9, SAMD7, SELENOT, SERTM1, SH2D6, SHCBP1L, SLC22A10, SLC22A16,
SLC2A4RG, SLC43A3, SLC45A2, SLC52A1, SLC5A7, SLC6A17, SMKR1, SNAI2, SOS2, SOWAHB, SPEF1, SPEGNB, STRA8, TDRD9, TECTB, TF, TMEM204, TMPRSS11F, TMPRSS3, TNFAIP6, TNR, TOPAZ1, TPPP3, TPSD1, TRAF3IP3,
TRAPPC3L, TRIM15, TRPC5OS, TSPAN32, TTPA, TTR, UCP1, VSIG2, VWA7, WNT10B, XCL1, XPNPEP2, ZC3H11B, ZER1, ZNF777, ZSCAN30
